Organism: Homo sapiens
Source: Harmonizome dataset Carcinogenome Chemical Perturbation Carcinogenicity Signatures
Set type: small molecule perturbation
Association: gene-small molecule perturbation associations by differential expression of gene following small molecule perturbation
Measurement: gene expression by L1000 assay

Increased expression (19):
- ACAA1 (acetyl-CoA acyltransferase 1)
- ZNF586 (zinc finger protein 586)
- EAPP (E2F associated phosphoprotein)
- SNAP25 (synaptosome associated protein 25)
- ZNF134 (zinc finger protein 134)
- CNRIP1 (cannabinoid receptor interacting protein 1)
- RRS1 (regulator of ribosome synthesis 1)
- BTK (Bruton tyrosine kinase)
- SYNE2 (spectrin repeat containing nuclear envelope protein 2)
- ABHD6 (abhydrolase domain containing 6, acylglycerol lipase)
- ZNF304 (zinc finger protein 304)
- WFS1 (wolframin ER transmembrane glycoprotein)
- LOXL1 (lysyl oxidase like 1)
- ZNF551 (zinc finger protein 551)
- EGLN1 (egl-9 family hypoxia inducible factor 1)
- ADAM10 (ADAM metallopeptidase domain 10)
- WIF1 (Wnt inhibitory factor 1)
- HLA-DRA (major histocompatibility complex, class II, DR alpha)
- DHRS2 (dehydrogenase/reductase 2)

Decreased expression (12):
GDF15, DHRS7, TIMM9, CD320, HMG20B, TRAPPC3, CDC25B, ARID4B, CDX1, HOXA5, POLR1E, OXA1L

Gene list: CRCGN017_MCF10A.WT.HP_24H:D05
s26948 3.33 um perturbation at 24 h in MCF10A.WT.HP (Carcinogenome)
